SARS-dORF6_24Hour_23935999_GSE47960
Homo sapiens, Harmonizome dataset GEO Signatures of Differentially Expressed Genes for Viral Infections

Study: GSE47960
Link: http://www.ncbi.nlm.nih.gov/geo/query/acc.cgi?acc=GSE47960
Set type: virus perturbation
Association: gene-virus associations by differential expression of gene following viral infection
Measurement: gene expression by microarray

Increased expression (300):
SH3PXD2A MAP3K6 PCSK7 EP300 FBXO9 SYK IGSF9 HEBP1 ABCF3 AXIN1 PRRC2A VAPB UBAP1 KIAA0930 DMTF1 ANKRD13B TLN1 SS18L1 CLTA RNF26 PURB SPNS1 FAT2 TCEAL5 SNRNP70
PABPN1 ZSWIM9 MTG1 UBE2Q1 PEA15 PTPA INO80E NISCH LITAF FMNL2 ABHD15 CHAF1A RAB40B COL18A1 MXD4 RAB24 ECHS1 TAF1C ATP6V0CP3 CFL1 MTCL2 CLN8 UBQLN4 PIK3C2B RNF31
ITPRIPL2 STK38 SIRT7 PAQR6 KDELR1 MFN2 BTBD2 UBE2D2 IER3 LOC284837 CACTIN SLC4A2 SEMA4B GBF1 SCNN1A APBB3 WDR26 PIM3 CSK NOL3 PRKX MARCKSL1 EPHB3 BCL2L11 TRIM41
FBLIM1 WDR59 EGFL8 ATG9B FAM168B CCDC85C SYNGR2 CPNE1 AEBP2 CHD8 PLAGL1 AP1G2 KEAP1 KDM5B SNAP47 MGAT1 CXCL16 TMEM222 CASKIN1 ITPKC DOCK9 MXD1 HS6ST1 EPAS1 HOMER1
ABCC10 UBE2V1 ZFTA FZD2 BCL11B BRAT1 HEXIM2 SASH1 VSIR PABPC1 ZBTB17 PFKM IRF2BP1 FOSL2 DNASE1 TRMT1 BHLHE40 ARMC5 PRKCD ATP13A2 BAZ1B CPSF4 PHF13 AKT1S1 MLLT6
HP1BP3 MRTFA LOC100288893 TFAP2A PSME3 DNAJA3 TOP1MT MCM7 SLC35A4 RMND5B TPRG1L SLC3A2 UBAP2 VILL CTNNBIP1 BAG3 GMDS TNFRSF1A GORASP2 WDR6 MACROH2A2 CACNB1 FOXJ2 SUGP2 SPATA20
CCNL1 ALG12 KIFC3 E2F4 DAB2IP CCNL2 RTL8A LRP5 TNRC18 MBD6 SETD1A ZNRF1 FOXO1 NPDC1 EMC8 ESRP2 EDA DPP3 PC DCTN2 SLC27A4 EIF3F CLN3 AKIRIN2 ABCB6
NSD1 ATG16L2 ARAF PTGFRN DKFZP434F142 PHKA2 SEMA3F AP5Z1 FAM89B ZFP36L1 JUP MICALL1 REEP4 TIAL1 GIT1 XPO5 PGGHG CDC42EP4 NOTCH3 ROBO3 NBPF14 POLD1 ARF6 PIM1 SFSWAP
PORCN GTPBP2 RNF220 NBPF3 CUL3 ANKRD11 AKAP8 MAN2C1 ZNF674-AS1 PTPN18 PUF60 STAT6 HIVEP2 FBLN1 MYO18A TMEM250 VMAC ARF1 PYROXD2 LRRC47 SEC13 SLC6A8 ZNF692 UBE2R2 HDAC7
ZNF346 STXBP2 NXN HES1 TSEN54 ARAP3 SH3RF2 TOP3A EPN3 YIPF3 FEM1A RAB14 MAP7D1 AKAP1 TCIM TRIM62 DUOX1 PPM1G GRB2 LAMA5 IKBKG RTL10 VWA1 PHLPP1 ASB13
CUX1 CGN RNF44 ENGASE BAZ2A C1orf116 TBC1D10A SREBF2 IGF2R BLCAP ZYX SLC9A8 CAMK1D PRPF19 POLDIP2 EXOC3 RCCD1 ZNF710 WASF1 C2CD2 SH3GL1 GTF2I MYO19 EYA2 UBE2J2
ATOSA PLEKHH3 GAR1 MAN2A2 CLK2 MAGEF1 KMT5A CD55 CDR2L GTF2IRD1 LOXL4 PLCH2 MAU2 TBC1D14 NECTIN4 ZBED1 NECTIN1 METTL13 IER2 TRAPPC1 NEAT1 VPS51 CELF6 CIZ1 PNRC1

Decreased expression (300):
SLC18B1 MDP1 THAP1 INTS4 AIG1 MTHFD2 GEMIN6 TMEM242 TTC33 ATF6 C5orf22 OSTM1 PIBF1 CHCHD3 RAB3GAP2 OGT PEX2 TMEM230 SLC11A2 SMAD2 COPG1 EEF1AKMT2 VTA1 BBS10 RNF2
NUP160 FBXO30 CIAPIN1 BTBD1 RAD17 RGPD5 FYTTD1 TGDS AP4B1 SDHAF3 ATPSCKMT TIMM50 MRPL20 C7orf25 MCFD2 BRMS1L PNP RABGEF1 RNF20 PSMD14 SCFD1 SOS2 PDIK1L SRPK2 NDUFB2
FKBP3 CCDC82 TXNL4B MRPS21 PUS10 SLC39A9 MFAP3 FAM76A LDAH XRN2 C14orf119 EPM2AIP1 NDUFA9 PSMD12 INSIG2 MED14 KLHL12 UQCRQ NAA15 HNRNPH2 COX16 PPIP5K2 CLCN3 C17orf75 SNAPC5
UROS MRPS35 CRYZ AIMP1 RWDD2A SLC30A7 SEC23B POLA1 ZNF263 GCC2 WDR5B ADAM9 LANCL1 CLDN12 HTATIP2 LRRC37B FIGNL1 ATG4A SNX25 MPC2 HARS1 ANAPC16 CIBAR1 SEC11A YWHAE
PPT1 ATRAID CLK4 FGGY GEMIN2 NUDT7 TM2D2 ZNF229 PPP1CB PAFAH1B2 GMFB FNTA ALKBH1 TMEM135 C1orf50 GPRASP3 TRIQK WDCP ADD3 PIGK MRPL47 ARMC8 MMS19 TRMT61B MTO1
SLC30A9 SAP30L ZNF24 SCP2 RPN1 VIPAS39 NUDCD1 HCFC2 STX12 ZNF416 MTFR1 SNRPD3 ATP10D AP5M1 PSMD1 NEK1 KLHL9 CGRRF1 RNF14 MRPL39 SEC23IP DNAJC24 EXOC6B TMED7 COQ6
RWDD4 TM7SF3 CCDC102B VEZT HACL1 FANCL FASTKD3 GNPDA2 PDCD2L LYSET RSPRY1 SEC22B GOLGA5 PSMC6 ITCH SDR42E1 ZNF354A RARS2 TYW2 NT5DC1 RRN3 PEX11A UBE2D3 COPB1 LINC02901
ZNF473 HEATR1 SEC23A UTP18 KMO PABIR1 ANAPC4 CWC27 SETD3 OPA1 VAPA TMEM186 CHD1L ANKRA2 PRIM2 ACOT9 PSMC1 C10orf88 BASP1-AS1 TMEM208 SLC25A13 LRRC8B CFH FLVCR1-DT SERPINI1
RNF8 VAMP3 GOT1 SKP1 RDH14 RBM12 SENP2 ATG4C BET1 BABAM2 AASDHPPT C1orf74 CRYZL1 ATP5PD MAP2K4 OCLN CLIP4 DOP1A POT1 NUP42 TENT2 PPP2R5C SAXO6 PREPL ECD
GPAM ARPP19 MPC1 ZNF438 SDE2 SEC11C TAF1A SMC6 SEC61G MTCH2 TRMT13 GOSR2 DMAC2L DDX21 TXNIP SLC35D1 DCPH1 ISCU TAF9B CYP2W1 RBM4B DNAJB4 ENTPD7 PRKACB SSB
PEX7 LOC100506098 ZNF485 GSKIP CKAP5 NME2 TRPM7 ETNK1 PRDX6 ATP5MG CDC73 KATNA1 MGST1 VPS35L CDS2 MATCAP2 SPTLC1 VWA5A BPIFA1 VPS26C ALG9 ACOX1 VRK2 GALNT1 DDX52
OXNAD1 SLC35A5 ZC3HC1 CMC1 BANK1 ASB9 LRRC57 STAM2 DHX9 PDCL VLDLR ATP2C1 MAT2B TTC27 NBN ZNF436-AS1 TMOD2 TMX1 ZNF267 TADA1 NPB AMN1 SOAT1 SPIN2B UBE2N
